FN3KRP
Homo sapiens, Enrichr library LINCS L1000 CRISPR KO Consensus Sigs

Set type: genes differentially expressed after knockdown, knockout, mutation or overexpression of the named gene
Resource: https://maayanlab.cloud/sigcom-lincs/#/Download

Up-regulated or higher (244):
ACAT2, ACP5, ACTN2, ADAT1, ADIPOQ, AGR2, ALDH1A2, ANPEP, AP1S1, ARF3, ARF5, ARPC1A, ARPC3, ARRB2, ASPH, ATF3, ATP5MG, ATP6V0C, ATP6V0D1, ATP6V1F, AZGP1, B4GALT6, BAMBI, BCL2A1, BET1,
BEX4, BIRC3, BUD23, CCDC92, CCK, CCL20, CCNG2, CD34, CD44, CD52, CD83, CD99, CDC42, CDC45, CHCHD2, CHI3L2, CIAO2B, CIAO3, CKLF, CKS1B, CLDN7, CLTA, CNN3, COMMD4, COPZ1,
CPM, CRABP2, CSF1R, CSRP2, CTSZ, CX3CL1, CXCL2, CXCL3, DAZAP2, DCTPP1, DDX42, DENND2D, DHRS1, DHRS3, DNTT, DPM3, EEF1A2, EIF5A, ENC1, ENPP2, EPCAM, EXT1, FHL1, FUS, FXYD2,
FXYD6, G0S2, GABRP, GALNT6, GANAB, GAPDH, GATA3, GDE1, GINS2, GLIPR1, GLS, GNB2, GNG11, GPX4, GUCY1A1, GUCY1B1, GUK1, HACD1, HMG20B, HMGB2, HPRT1, HSD11B2, HSPA1A, HSPA8, HSPB1,
IARS2, ICAM2, ID3, IER2, IFI6, IMPA2, ISG15, JUP, KCNJ8, KCTD12, KLF6, KLHL9, KRT19, KRT8, LDOC1, LGALS1, LGALS2, LGR5, LMNB1, LY6H, LYPLA1, LYRM4, MAD2L1, MAGEA3, MAGOH,
MAMLD1, MCTS1, MDK, ME3, MGMT, MGST3, MMD, MMP9, MRPL15, MRPS16, MYBL1, NAGK, NDUFAB1, NDUFB2, NDUFB7, NEDD8, NMT2, NPR3, NRGN, NRP1, NTAN1, NUDT11, OAT, ODC1, PBK,
PCK1, PCLO, PDAP1, PDE8B, PFDN5, PFKL, PFKP, PHLDA1, PITX1, PLBD1, PLEKHF2, PLIN1, PLK1, PLVAP, POLD4, POLR2J, PPP1CA, PRAME, PRKAR2B, PROM1, PRSS21, PSAP, PTP4A3, PTPRK, RAD23B,
RANBP1, RARRES1, RCBTB2, REL, RGS10, RHOBTB1, RNPS1, RPA3, S100A10, SCML1, SCUBE2, SDF2L1, SERPINB1, SF3B5, SHTN1, SKAP2, SLC25A6, SLC26A3, SLC3A1, SLN, SMAD1, SMAGP, SMYD2, SPC25, SPINK2,
SPINT2, SPON2, SPRED2, ST14, STC2, STEAP1, STMN1, STOML2, STX10, SUMO3, SYNM, TACSTD2, TAGLN2, TARBP1, TBC1D9, TCF7L2, TCTA, TM4SF1, TMEM106C, TMEM135, TMEM14B, TMEM168, TMEM243, TMSB15A, TOX,
TPM4, TRAPPC2L, TRIM2, TSPAN13, TSPYL5, TYMS, TYROBP, UBE2C, UBE2S, UGT8, UQCRC2, USP13, UXT, VASP, VPS72, WTAP, YWHAH, ZNF32, ZNHIT1

Down-regulated or lower (246):
FZD10, ASXL2, SV2C, ABHD4, SLC7A11, PBX3, MTA1, ZBTB16, HP, AZU1, GAS1, LRRC17, SLC7A1, ARPP19, ID1, SYBU, CDC42EP3, PHLPP1, MLC1, SWAP70, IKZF1, PCP4, ADAM28, SUSD6, TUBA4A,
SCPEP1, TM9SF3, CELSR1, LAP3, ADIRF, CXCL14, CST4, SLC27A2, GCH1, GPRC5C, KAZN, GCLC, SERPINA1, HBB, ST6GALNAC2, MPO, MS4A3, C1QTNF3, COMP, RPS6KA5, GLUL, HOMER1, JAG1, ALDH3A2, AKR1C1,
ANKRD10, AQP3, AKR1C2, CFH, CEBPZ, S100A9, SLC44A4, EGFR, ELANE, AFF1, ALDH1A1, ZMYND8, PDCD4, TMEM87A, DCN, S100A2, ABCC10, MAP7, L1CAM, ALAS1, GNA14, EMC2, SERPINB3, BCAS1, COL16A1,
PRODH, MXRA5, PLXNC1, PLAT, PDGFD, TOB1, LAMP2, CFB, CD74, LCN2, CLDN10, HMGCS2, CD38, RNASE2, CD9, TGFA, NAMPT, CD58, NNMT, STEAP3, CYP4F3, CTSG, NPAS2, INSR, SLC30A1,
PTPRZ1, EDEM1, MKNK2, NANOG, SLC2A1, CLIC5, PDGFRL, GPM6B, SEMA3B, APOL1, SAT1, DEFA4, SERPINB4, RET, MYH10, NAT1, TMEM131, GPR87, RNASE3, GBP2, NFE2L1, ADAM10, ECPAS, LRIG1, AGT,
FRS2, SEMA4D, ERMP1, CLEC2B, AEBP1, SFRP4, CPD, MFAP5, S100P, PLPP2, ST3GAL5, SCARA3, THBD, FNDC3B, SCYL3, FOXO4, BHLHE41, PIR, AHNAK2, CYB5R1, CTH, TNFSF10, HLA-DRA, SORD, CST1,
TJP2, CADM1, PIPOX, EAF2, TBC1D8, TOR1AIP1, IGLL1, PCCB, PRRC2C, ECM2, MICAL2, KRT5, PRTN3, S100A8, MATN2, ENTPD3, IDO1, CEMIP, SLC29A1, KIF5C, KIAA0930, NLGN4X, SERPINE2, C1R, SCNN1A,
CEACAM5, KLF5, FGFR3, TAP1, MNAT1, DST, ALOX5, SLPI, FADS2, YBX3, THBS2, PLS3, CRISPLD2, AMMECR1, BASP1, CDH6, TXNDC9, TCN1, RRAGD, VLDLR, COL11A1, USP22, STOM, CXCL9, PPL,
CLC, BGN, COL4A5, CSGALNACT1, HMGN5, VAV3, MT1X, FBLN1, RUNX1, TSLIG3A, BACE2, SEL1L3, S100A7, GPX2, CLDN1, ANOS1, ABCB6, SPOCK2, LRP4, SLC1A1, ADGRG2, CST7, ASPN, CALCA, CEACAM6,
SLC20A1, RRBP1, P3H1, FKBP14, CLU, HSD17B4, TUBB2B, SNAI2, RUNX3, TDO2, CYP4B1, CDC25B, AKT1, ERLIN2, TFF3, TARP, PDZD8, PRG2, TP63, CCN3, ENPP1
